Myriocin
Homo sapiens, Enrichr library LINCS L1000 Chem Pert Consensus Sigs

Set type: genes differentially expressed after treatment with a drug or compound
Resource: https://maayanlab.cloud/sigcom-lincs/#/Download

Up-regulated or higher (250):
ACSL5, ACSM3, ACTG2, ADGRG2, ADGRG6, ADRM1, AMIGO2, ANKRD10, APMAP, APOD, APOH, ARHGDIB, ARMCX6, ARNT2, ASPN, ATP5F1E, ATP8B1, AURKA, AZGP1, BAZ1A, BCHE, BIRC5, BST2, BTBD3, BTG3,
C2CD2, C3, CALML5, CASP3, CBR3, CCDC86, CCL4, CCNE2, CCNF, CD200, CDC20, CDC25A, CDK2AP1, CHTOP, COA3, COL3A1, CP, CRYM, CYP3A5, DDX39A, DEGS1, DEPDC1, DIMT1, DIPK1A, DLGAP5,
DLK1, EDRF1, EEF1A2, EGR2, EGR3, EIF1AY, EIF4E2, ELAC2, EPN2, ESF1, ESR1, FAM114A1, FASTKD5, FBXW12, FEN1, FHOD1, FOS, GABRP, GAS1, GEMIN6, GINS1, GMPR, GPX7, GRWD1, GTSE1,
GUCY1A1, HAUS2, HES1, HMMR, HOXA10, HOXB2, HOXD1, HPGD, HSPA1A, IER2, IFI44, IFI44L, IFI6, IFIT1, IFIT5, IFT25, IGF1, INHBB, INPP5A, ISG15, ISYNA1, ITGA4, JMJD6, JUN, KDM5D,
KIF18B, KIF20A, KRT23, LAMP5, LAPTM4B, LAT2, LBR, LDLRAD4, LGALS3BP, LIMS1, LMO2, LPAR6, LUM, LY6E, LYPD1, MAGED1, MAMLD1, MARCKSL1, MB, MGAT2, MINPP1, MIOS, MMD, MMP7, MPHOSPH10,
MRTO4, MTF2, MUC16, MX1, MXRA7, MYBL1, MYLK, NARF, NELFCD, NKX3-1, NME1, NNMT, NOL11, NOP16, NOP2, NPAS2, NPTX2, NPY, NR2F6, NT5E, NUP93, NXT1, OAS3, PAK1IP1, PARP12,
PARP2, PCNA, PCTP, PDE8B, PDLIM3, PDZRN3, PIK3R1, PIMREG, PIP, PLA1A, PLAAT4, PLN, PLPPR1, PLXNC1, PMM2, POLE2, POLG2, POLR1B, POP4, POSTN, PPP2R3C, PROM1, PRPS2, PSME4, PSRC1,
PXDC1, RBM3, REEP1, RGS2, ROPN1B, RPL10, RPP40, RRAS2, RRM2, RRP8, RSAD2, RTN1, RTP4, RUVBL1, SCAF4, SCAND1, SCGB1D2, SCGB2A1, SCUBE2, SDC1, SERPINA7, SETMAR, SFRP4, SHQ1, SHROOM2,
SLC24A3, SLC25A13, SLC26A2, SLPI, SMAD3, SNAI2, SNRPB2, SNRPE, SNRPG, SORBS1, SPON1, SPON2, SPP1, SPRY1, SRGN, SUCO, SUV39H1, SYNM, TASP1, TDO2, TFB2M, THBS2, TIMM9, TLE1, TMEM158,
TMOD1, TMSB15A, TMX4, TRAF5, TRIAP1, TRIB2, TSLIG3A, TXNDC9, UGT2B28, UPK1B, UROD, UTP18, VAMP8, VRK1, VTCN1, WFDC2, YTHDC2, ZBED5, ZBTB20, ZEB1, ZNF160, ZNF443, ZNF512B, ZNF544, ZNF721

Down-regulated or lower (241):
ABHD4, ACKR3, ACLY, ACOT7, ADA2, ADD3, ADRB2, AFF1, AHCYL1, AHCYL2, AHNAK, AKR1C3, ALDH6A1, AMDHD2, ANK2, ANXA1, ANXA3, ANXA6, AOC1, APLP2, AREG, ASNS, ATF3, ATF4, AZIN1,
AZU1, BASP1, BMP2, BSG, BTG1, C5AR1, CA2, CANX, CD163, CD1D, CD55, CDKN1A, CEACAM6, CEBPD, CEBPG, CERS2, CFD, CHPT1, CLC, CLCN3, COXFA4L2, CPVL, CST3, CSTA, CSTB,
CTH, CTSG, CTSV, CTSZ, DDIT3, DDIT4, DHCR7, DLD, DLG1, DNAJB9, DSG3, DSP, EDEM1, EIF5, EIF5A, ENO2, ENOPH1, EPB41L3, ERO1A, ERP29, ESRP1, ETS2, F3, FBN2, FCN1,
FGD6, FGFBP1, FGR, FLNB, FLRT3, FOXD1, FOXN3, FOXO3, FST, FYB1, FYN, GAB2, GABARAPL1, GADD45A, GALNT12, GAS6, GFPT1, GLUL, GNAQ, GPX3, GRB10, GRN, GSTP1, HACD1, HACD3,
HEBP2, HERPUD1, HK2, HLA-DQA1, HMGCS1, HMOX1, HSP90B1, HSPA5, HSPB8, HYOU1, IDH1, IFRD1, IL1RN, IL32, IL33R, IMPA2, INSIG1, IRF6, IRS2, ITGA6, ITGB7, ITM2A, KLF4, KRT6B, LARP6,
LCP1, LDLR, LGALS2, LIMCH1, LIPG, LMO4, LOX, LRP2, LTA4H, MAFB, MDFIC, ME1, ME2, MGST3, MNDA, MPO, MSMO1, MTHFD2, MXI1, NAMPT, NCF2, NDRG1, NEBL, NFIL3, NHERF1,
NMRK1, NPC1, NQO2, NRCAM, NUPR1, PAK1, PCBP2, PCK2, PDIA3, PELI2, PER1, PGD, PHACTR2, PI3, PLPP3, PMAIP1, PNRC1, PPP2R5E, PSAP, PSAT1, PTPN13, PTX3, QDPR, RAB11FIP1, RAB25,
RAD23B, RGCC, RIDA, RNF128, RPS6KA2, RTN3, S100A12, S100A14, S100A7, S100A8, S100A9, S100P, SCD, SCPEP1, SEL1L, SERPINB2, SERPINI1, SH3BP5, SH3GLB2, SIK1, SLC16A1, SLC1A4, SLC2A3, SLC31A2, SLC39A14,
SLC3A2, SLC4A4, SLC7A1, SLC7A11, SLC7A5, SLC7A8, SPRR2B, SQSTM1, STC1, STC2, STK24, SYBU, TCN1, TFF1, TFF3, TGIF1, THBD, THEMIS2, TICAM1, TKT, TMEM38B, TMOD3, TPD52, TPP1, TPSAB1,
TPSB2, TRAM1, TREM1, TRIB3, TRIM16, TSC22D3, TSPAN4, TSPAN8, TXN, UBXN7, UCHL1, UPP1, VAT1, VEGFA, XBP1, ZC3HAV1
